Set: Srf homozygous Srf mutant 100 (constitutive Srf treatment) mouse GSE1948 sample 1400
Species: Mus musculus
Database: Enrichr library Gene Perturbations from GEO
Study: GSE1948
Set type: genes differentially expressed after knockdown, knockout, mutation or overexpression of the named gene
Resource: http://www.ncbi.nlm.nih.gov/geo/

Up-regulated or higher (272):
Acta1, Acta2, Actb, Actc1, Actg1, Actg2, Actn1, Actn4, Actr10, ADSS, Ahcyl1, AIM1, Akap12, Akr1a1, Alas1, Ank, Anxa1, Anxa2, Anxa3, Anxa4, Anxa5, Anxa6, App, Aprt, Arf5,
Arhgdib, Arln, Arpc1b, Arpc2, Ass1, Atp1b3, Atp5mk, Atp6v0c, Atp6v1d, Atp6v1g1, B2m, Basp1, Bex1, Bok, Bsg, Btg2, Ca2, Calm1, Calm2, Calu, Cavin1, Ccn2, Cd74, Cd81, Cd9,
Cdkn1a, Cdkn1c, Cebpb, Cfl1, Chmp4b, Ckb, Cldn4, Cldn6, Clic4, Cmtm7, Cnn1, Col4a1, Col4a2, Copb2, Coro1c, Cox5b, Cox6a1, Cox6c, Crabp2, Crct1, Cs, Csde1, Csnk1a1, Csrp1, Cstb,
Ctnna1, Ctsa, Ctsb, Ctsd, Ctsl, Cyb5r3, Cyba, Cystm1, Dbi, Dnajb6, Dppa2, Dsp, Dstn, Dusp2, Edn1, Egr1, Egr2, Eif1, Eif2s1, Elovl1, Emp1, Ero1a, Esd, Ethe1, F3,
Fabp3, Fcf1, Fdft1, Fhl2, Flnb, Frrs1, Fscn1, Gabarap, Gabarapl1, Gja1, Glmp, Gltp, Glud1, Gm11847, Gm2a, Gm6570, Gm7334, Gnai2, Gnas, Gng5, Golga7, Gpi1, Grn, Gsto1, Gstp1,
H2ac6, H3c11, H3f3a, H3f3b, Hbegf, Hif1a, Hk1, Hmgcs1, Hsd17b11, Hsp90ab1, Hspa5, Hspa8, Hspe1, Htra1, Id2, Igf2, Igfbp6, Ipo5, Isg15, Itgav, Itgb1, Jade1, Jund, Kctd10, Kdelr3,
Klf5, Klhdc2, Krt17, Krt19, Krt20, Krt7, Krt8, Lgals1, Litaf, Mdh2, Mfge8, Midn, Mpc2, Mprip, Myadm, Myh9, Myl12a, Nckap1, Ndfip1, Nes, Noct, Nppb, Nptn, Nr2f6, Nrap,
Ogfr, Pabpc1, Pak1ip1, Pawr, Pcolce, Pdgfa, Perp, Pgk1, Phlda2, Phlda3, Pip5k1a, Pla2g7, Plaur, Plekhb2, Plin2, Plk2, Pnp, Ppia, Ppif, Ppp2r5a, Prkar1a, Prnp, Psma3, Psmc6, Ptbp3,
Ptgr1, Ptms, Pttg1ip, Rab7, Rab9, Rac1, Rbbp7, Rbms1, Retreg1, Rnf149, Rnf181, Rpl10, Rpl22l1, Rpl23a, Rpl7, Rps15a, Rps16-ps2, Rps5, S100a11, S100a6, Sat1, Scd2, Sct, Selenot, Sfmbt2,
Sfn, Spp1, Sidt2, Slc12a2, Slc20a1, Slc25a39, Slc2a1, Slc35b1, Slc44a1, Slc4a7, Slc5a6, Sox2, Sparc, Sqle, Sqstm1, Srp14, Strn3, Sun2, Tagln, Tapbp, Tceal9, Me1, Timm17a, Timp1, Tm9sf2,
Tmed10, Tmem37, Tmsb4x, Tob1, Tpi1, Tram1, Trap1a, Tuft1, Txnrd1, Ubc, Ubl3, Uchl1, Unc119b, Uqcrb, Vamp8, Vcl, Vcp, Wdr1, Ywhag, Ywhaq, Ywhaz, Zfp706

Down-regulated or lower (328):
1810009A15Rik, Aars1, Abce1, Abcf1, Adh5, Ahcy, Aimp1, Anapc5, Ankrd10, Anp32b, Apex1, Arglu1, Arl2bp, Asns, Atf4, Atp5f1a, Atp5if1, Atp5mj, Atp5po, Banf1, Banp, Bax, Bcat1, Btf3, Bzw2,
Cad, Ccnb2, Ccnf, Cct3, Cct4, Cct5, Cd24a, Cdc20, Cdc37, Cdca4, Cdca7, Cdca8, Cdk1, Cdk4, Chchd10, Cherp, Cisd1, Ckap2, Cks1b, Cks2, Clmb, Clns1a, Clpp, Cnbp, Cnot1,
Cnpy2, Cog6, Cops3, Cox7c, Csrp2, Ctps1, Cyc1, Cyth2, Dcaf13, Ddah2, Ddb1, Ddit4, Ddx21, Ddx5, Dhx16, Dhx30, Dmtn, Dnajc8, Dnph1, Dppa4, Dpy30, Dscaml1, Dtl, Dtymk, Dync1h1,
Ect2, Eed, Eef1a1, Eef2, Eif3d, Eif3g, Eif3k, Eif3l, Eif4a3, Eif4ebp1, Emc8, Epb41l4aos, Erdr1x, Ewsr1, Fbxo15, Fgf4, Fh1, Fkbp4, Fn1, Fnta, Gar1, Gars1, Gart, Gdf3, Gldc,
Glrx3, Gm10221, GM19286, Gm7367, Gm7426, Gnl3, Gpn1, Gps1, Gpx4, Grcc10, Grk6, Gsta4, Gstt2, Gtf2f2, Gtf2h4, Gtf2i, H19, H2ax, H2az2, Hat1, Hdgf, Hint1, Hmgb2, Hmgn1, Hnrnph1,
Hnrnpl, Hnrnpm, Hspa9, Iars1, Ier2, Ifitm2, Imp3, Igfbp2, Impdh2, Klf10, Laptm4a, Laptm4b, Ldhb, Lrpprc, Lsm2, Lsm4, Lsm7, Maf1, Marcksl1, Mars1, Mcl1, Mcm2, Mcm5, Mcm7, Mov10,
Mrpl15, Mrpl23, Mrpl24, Mrps18b, Mrps24, Mrps34, Msh2, Mt1, Mt2, Mthfd2, Mybl2, Myl12b, Nap1l1, Nasp, Ndufa11, Ndufa2, Ndufa7, Ndufb11, Ndufb7, Ndufs6, Ndufv1, Ndufv2, Nfyb, Nhp2, Nisch,
Nme3, Nop10, Nop53, Nop56, Nr0b1, Nt5dc2, Nucleolin, Nup54, Nutf2, Oaz1-ps, Orc6, Park7, Parp1, Pcbp1, Pcna, Pdha1, Pdk1, Pfdn2, Pfdn6, Phb2, Phc1, Phf5a, Phgdh, Pim1, Pim3,
Pkm, Plp2, Pltp, Pmm1, Pnrc2, Pold1, Pold2, Polr2e, Pou5f1, Ppdpf, Ppp2r1a, Ppp2r5c, Ppp4c, Prc1, Prdx1, Prdx6, Prmt1, Prpf19, Psat1, Psmb1, Psmd4, Psmd7, Psmg1, Pspc1, Psph,
Ptma, Lars1, Qdpr, Rabac1, Ran, Rnf10, Rnps1, Rpa1, Rpl10a, Rpl13, Rpl13a, Rpl19, Rpl27a-ps4, Rpl28, Rpl36, Rpl37, Rps10, Rps12, Rps27a, Rps28, Rpsa-ps10, Rrm2, Rrs1, Sae1, Sars1,
Selenoh, Senp3, Set, Sf3b5, Sf3b6, Sgk1, Shkbp1, Shmt1, Sinhcaf, Siva1, Slc25a5, Slc29a1, Slc3a2, Slc7a5, Slc7a7, Snhg1, Snrnp25, Snrpa, Snrpc, Snrpd2, Snrpg, Snu13, Sod1, Spag7, Srm,
Srsf2, Srsf5, Ssrp1, Stmn1, Stoml2, Sugt1, Sumo3, Swi5, Syce2, Syngr1, Tcof1, Tgif1, Timeless, Timm13, Timm23, Tkt, Tmsb10, Tnpo2, Tnpo3, Tomm5, Trh, Trim27, Trim28, Trir, Tsc22d1,
Tsr1, Tuba1a, Tuba1b, Tuba1c, Tubb5, U2af1, Uba2, Ubb, Ube2s, Ubr7, Uhrf1, Uqcr10, Uqcr11, Uqcrc1, Uqcrq, Use1, Usp10, Utf1, Utp14a, Vars1, Vps28, Wdr74, Xpo7, Ybx1, Yipf4,
Zfp42, Zfp960, Zfp982
